Organism: Homo sapiens
Source: Enrichr library Table Mining of CRISPR Studies
Set type: hits from tables of published CRISPR screens

Genes (12):
- RPL30 (ribosomal protein L30)
- PSMA2 (proteasome 20S subunit alpha 2)
- RPL17 (ribosomal protein L17)
- RPSA (ribosomal protein SA)
- RPS20 (ribosomal protein S20)
- RPL14 (ribosomal protein L14)
- RPL8 (ribosomal protein L8)
- PRPF18 (pre-mRNA processing factor 18)
- HNRNPK (heterogeneous nuclear ribonucleoprotein K)
- SEC61G (SEC61 translocon subunit gamma)
- SNRPD1 (small nuclear ribonucleoprotein D1 polypeptide)
- PSMD6 (proteasome 26S subunit, non-ATPase 6)

Set: Lethality collateral, PMC7012863 (Table2)
Study: PMC7012863
